Organism: Homo sapiens
Source: Enrichr library Kinase Perturbations from GEO
Set type: genes differentially expressed after knockdown, knockout, mutation or overexpression of the named gene
Resource: http://www.ncbi.nlm.nih.gov/geo/

Up-regulated or higher (300):
PF4V1, WDR59, SLITRK4, CNNM3, TAF8, SAP30L, AFMID, PLD5, WDR91, PTGR1, TMEM258, LOC440149, WNK1, NEU4, KRI1, ARL3, TTLL5, SPOCK2, CALHM6, RRP8, DHX32, OR8D1, TNRC6C, PELI3, GOT1L1,
SPRN, ANKRD40, LRRC7, BRPF3, LOC389906, TATDN2, FAM20C, TMBIM6, EPS8L2, AMDHD2, DEUP1, ANKRD7, ACVR2B-AS1, VSTM1, GYPE, MARK2, CSF1R, SYTL3, EIF4ENIF1, CEP15, TERB2, FLJ31715, LINC02210, METTL6, PHLDB3,
SLC5A1, TMEM106A, COA3, IL17RE, CIBAR1-DT, FLJ39080, PROK2, LOC440434, CNTLN, RXRG, THEMIS, CALN1, LINC01424, GPR176, LINC03122, B4GALT3, ALPI, KIF27, ANK2, CEP250, ADGRG4, ZNF449, ZFYVE9, RAB39B, CWC25,
SLC25A37, CD200, CFAP210, CFAP92, NME3, WRNIP1, PSMB7, SMIM31, GFOD2, FMN2, ASNS, ZNHIT1, CHL1, DEFB122, RBMS1, RNF41, ZFPL1, ENTPD5, SPZ1, LY75, PTPN23, LOC100271832, PHF21A, C11orf87, STUB1,
LARP4B, TRHDE, TRIR, CLDN14, NAPSB, TAB1, BTBD19, ABCC9, WDR81, ZNF544, VN1R3, RANBP10, EPHA5, SLCO4C1, LINC00673, SULT1A1, TSPOAP1, SHOC1, UBXN2A, ARF2P, LOC100132356, LINC00682, DEFB132, FOXJ3, RPS10,
PCBD2, LOC439951, SCARNA2, ZNF501, UBE3B, LINC00589, TFIP11, LYRM2, MAPRE3, RPL35A, FBXO21, KAT6A, ARHGEF12, OGFOD2, PCDHB8, FAM9A, NSUN4, EVL, RNASEK, AAGAB, DNTT, USP36, POLR1HASP, IRX2, NRCAM,
LOC101929607, AKAP17A, SLC35H1, LRRC2, ANKRD29, DKFZP547J0410, MED19, TBC1D21, IGF2BP2-AS1, HERC3, SLC38A9, ARFGAP2, RARS2, DLGAP4, LOC339975, GTF2H4, GTF2A2, SPIDR, EFEMP2, RTTN, ERICH1, SFXN3, MEOX2, STEEP1, MCPH1,
MT3, NPNT, RBM19, ASB1, DGCR5, SBNO1, TRIM67, KCNJ3, OPA1, AGAP3, SPPL2B, DKK3, EZH1, ACHE, OR2J2, HIGD1B, BDNF-AS, ADAMTS3, EDC3, BAZ2A, CIAO3, APELA, IL34, LRP1B, ARL17A,
PRDM14, MMS19, OTX2, DLG5-AS1, UBN1, CLTC, MCHR2-AS1, FAM169BP, IL23A, ISY1, NAPSA, ESRRG, ATRNL1, LMO7DN, PLIN2, ADAMTS1, ADGB, RPS13, CTBP1, DHX16, KLHL32, CANT1, SUFU, DNMBP, MRPS31,
AIRE, WIPI2, CWF19L2, SAYSD1, WBP4, IL37, H2AC14, AKAP8, DPP4, ALDH1L2, RPS12, RBSN, ZNHIT2, NPY1R, AMPD2, SAP30BP, CASC18, GRAP, EFCAB13, TANGO2, FSIP2, RPAIN, AKIP1, PHIP, ARHGEF40,
ARL16, KCNV2, UBTF, LIME1, FLT1, ZNF382, LOC100505727, ANKRD30BP2, TREML2, RPS9, BRD4, LCOR, STAM-DT, KCNH5, SPHK2, ZCCHC14, RXRA, PDLIM3, F10, LOC100507634, LRRFIP2, NUTM2B, EPG5, RNF180, ROPN1,
CELF4, PSMA8, MYEF2, PAX7, CAPN10, SNRNP70, ITPR3, RFX6, TMEM74, CARS1, RIPPLY1, RBM8A, ACOT12, UNC5A, OR2L1P, ISG20L2, XPNPEP3, COL8A1, PDE1B, PHAF1, SLC9B1, HLA-DQB1, ADAMTS5, MACROH2A1, MELTF

Down-regulated or lower (300):
FAM234B, GABRA5, SMIM15, BCL2A1, LOC100505592, B2M, RNF5, BTF3P11, HABP4, NTRK2, SLC8A2, CDKN2A, DNAJB12, CYMP, JPH3, BNC1, CLIC6, HLA-DOB, SLC26A3, RPS8, CYP19A1, ZNF503-AS2, GPR22, BRINP2, ZSCAN32,
CPS1-IT1, NOX1, LINC00312, MEG3, CD84, GYPA, SRP9, SCN5A, PIK3R4, MED14, SYCE1, GPR158, NRIP2, LINC00964, LOC253573, FGF16, F7, LCP2, CFAP20DC, TTPA, ERICH3, SCN2B, BMP8B, STUM, EOMES,
DNM3, LOC100506457, RGSL1, OSM, TMPRSS13, CYP2C9, IGHG1, EIF1B-AS1, IDI2, MYRIP, CSN1S1, MDGA1, HTR1A, PAPPA, CXXC4, NES, KY, EQTN, IGF2-AS, TYMP, GLP1R, LYST, ANKAR, UGT2B4, CDH7,
DGKE, ST6GAL2, PHF12, SAMD3, ROR1-AS1, LOC441025, ASB10, LOC149351, ZDHHC18, NELL1, MUCL3, OR7E35P, RGS5, TTLL9, LOC100131756, TMEM196, TAL2, TFB2M, ENPEP, ZNF479, OR51E2, CRYGA, HCG18, LOC339978, LOC100506606,
CFAP96, KRTAP9-9, TRAC, LOC90784, MPZ, MYL10, LRRC77P, C4orf54, GRM5, LOC101927623, ESR1, KLK4, TTLL6, SSC5D, RPL6, POM121, LINC01242, CCDST, SLC12A1, CPNE9, IQSEC2, LOC145694, KCNB1, RNF17, HES7,
SPATA31F2P, C1QA, GPIHBP1, NOX5, SHISA3, LOC441167, ADH1B, ADRA1A, SOX9-AS1, MFAP5, RAB3IL1, NFATC4, ADPRHL1, LOC101928333, RPS18, ZSCAN12, CGA, FAM87A, BHMT, LY86-AS1, PTCHD4, LINC00930, LINGO1, JPH4, LOC100129476,
JAKMIP3, SYT11, CLEC10A, TAS1R1, CCL18, CIB3, AHI1-DT, PLXNC1, CSNK1A1P1, GYPC, CHCT1, NXPH2, D21S2090E, INHA, TMSB4Y, TGFB3, TAS2R50, IGHMBP2, DPEP3, SLC18A2, ENTHD1, SLC16A1-AS1, LINC00668, GRIA3, OR51I2,
IQCN, C14orf39, NREP, DOCK7, DLEC1, PLPPR1, TM4SF4, FHL5, TENM4, C14orf180, LILRB3, PLIN5, MYL12B, LOC339803, GCNT7, ADRB3, SUMO4, CATR1, NACA2, NXF2, SLC39A12, ADAMTS8, DACT3, SLC11A2, ARHGAP31,
RPTOR, ALB, ENTREP2, SFTA1P, ASB15, PHF21B, RNF40, TLR8, BTF3, LINC00642, TRBV25-1, NR2E1, CAVIN2, LOC100506882, IZUMO4, CYP4V2, TPT1, FGA, VSX1, AK5, EIF2A, ADH6, HPS1, RPL9, FNDC5,
SYT6, EREG, EPHA3, ENPP3, JAML, NXNL2, GPR21, KIR2DL1, RGS6, TSPEAR-AS1, PPP1R12C, SDE2, TUBAL3, CROCCP3, RPS25, MORC1, KCND3, DNAH11, OR2C1, NFE4, LINC01514, GALNS, UMODL1-AS1, LINC00929, IL16,
VPS9D1-AS1, LAYN, NCR3, LRRC18, PRKACG, SOX2, NXPH1, CACNB2, LIPA, SETD5, FCGR2A, H2AC15, HHLA1, LINC00927, CCN4, MAPK4, LOC643201, YES1, REC8, RBFOX1, SVOP, SMTNL2, HSPB7, LOC340090, IL5RA,
ADH4, SDHD, FBH1, RPLP0, LOC100131662, CSTPP1, CATSPERZ, CXCR3, POU4F3, NRXN3, MMP26, CDH10, FAM182B, SPMIP9, SLC13A1, PAPOLG, CLEC3A, USP49, RSPO3, CCR3, LINC00462, ZFP28, LYVE1, RBMS3, LOC100509814

Set: FGFR3_knockdown_173_GSE41035
Study: GSE41035
